Set: BRD-K85606544_neratinib_BT20_3_h_3.33_um
Species: Homo sapiens
Database: Harmonizome dataset LINCS L1000 CMAP Signatures of Differentially Expressed Genes for Small Molecules
Set type: small molecule perturbation
Association: gene-small molecule associations by differential expression of gene following small molecule perturbation
Measurement: gene expression by L1000 assay

Increased expression (21):
SERPINA1, JUN, MT1E, PECR, GADD45B, S100A10, PID1, NT5DC2, PTPRO, MTA1, SLC39A8, HOMER2, C4BPA, CP, MT1HL1, MT1H, HP, RHOB, INSIG1, EPHX1, SPTSSA

Decreased expression (32):
1060P11.3, ADD3, ANXA3, AREG, CD24, COX7A1, CXCL8, CYP1B1, DUSP5, FIS1, GATA3, GPRC5A, GREM1, GSTM3, HBEGF, IER3, ISL1, MAP7, MGP, OLFM4, S100A7, S100P, SERPINB5, SOX9, SPARC,
SULF1, TFAP2A, TFAP2B, TFF1, THBS1, TIMM9, TNS1
